# Pathogenic cutaneous melanoma likely primary, PMC6863855 (Table2)

Organism: Homo sapiens
Source: Enrichr library Table Mining of CRISPR Studies
Set type: hits from tables of published CRISPR screens

Genes (9):
AKT3, ARID1A, ARID2, ATM, BRAF, BRCA1, BRCA2, BRIP1, NRAS

Study: PMC6863855
